Genes Down-Regulated In Expression In R6/1 HD Mice GSE59571
Mus musculus, Enrichr library HDSigDB Mouse 2021

Study: GSE59571
Set type: gene signatures collected for Huntington's disease research
Resource: https://www.hdinhd.org/

Genes (723):
Abcc12, Abcc8, Abhd14a, Abi3bp, Ablim2, Ackr2, Actn2, Acvr1c, Acy1, Adam12, Adamts2, Adamts3, Adcy5, Adcy9, Adgrb2, Adgrf4, Adora1, Adora2a, Adra2b, Adra2c, Agfg2, Aifm3, Ajap1, Akap5, Akap9,
Akt2, Akt3, Alcam, Aldh8a1, Alox12b, Amz1, Ankrd33b, Ankrd35, Ankrd63, Anks1b, Ano2, Ano3, Aoah, Arg2, Arhgap10, Arhgef33, Arhgef39, Arid3b, Arpp19, Arpp21, Arsi, Asb2, Asb9, Asphd2, Atf6,
Atp1a1, Atp2b1, Atp2b2, Atxn1, Bace2, Baiap2, Bank1, Bcl11b, Bcl2l15, Bcr, Birc7, Bloc1s1, Blvrb, Bmp7, Bmper, Bnip3, Bora, Bpifb1, Bpifb3, Brms1, Bsph1, Cables1, Cacna1e, Cacna1i, Cacna2d3,
Cacnb1, Cacnb3, Cacng4, Calm1, Caln1, Camk1d, Camk1g, Camk2b, Camk2n1, Camk4, Camkk1, Camkk2, Camkv, Cap1, Catsperd, Cbr3, Ccdc187, Ccdc191, Ccdc3, Ccdc42, Ccdc78, Ccdc88c, Ccl25, Ccm2, Ccna2,
Ccno, Cd247, Cd4, Cdc25b, Cdc42ep3, Cdcp1, Cdh13, Cdh9, Cdk17, Cdkl5, Cenpw, Cfap300, Cfap57, Chat, Chid1, Chn1, Chrdl1, Chrm4, Chst15, Chst4, Ciao3, Cib3, Ckb, Clcn1, Cldn1,
Cldn23, Clec12a, Clec1b, Clec9a, Clspn, Cnksr2, Cnr1, Cntn5, Cntnap1, Cntnap3, Coch, Col19a1, Col20a1, Col6a5, Colec11, Coro2a, Cox6a2, Cpb1, Cplane2, Cpne5, Cpne9, Cracdl, Crispld1, Crym, Csnk2a2ip,
Cst6, Ctxn1, Cyld, Cyp27b1, Cyp2s1, Cyp46a1, Cytip, Dach1, Dbp, Dclk1, Ddit4l, Ddn, Ddx11, Deptor, Dgat2l6, Dgkb, Dgki, Dglucy, Dhrs3, Dio2, Diras2, Dlgap3, Dmkn, Dnah1, Dnajc8,
Dnhd1, Dok3, Dok4, Dph1, Dpp4, Dpy19l3, Drd1, Drd2, Drd5, Dtnb, Dusp13, Dusp14, Dusp19, Dusp6, Ecel1, Efna3, Egr1, Egr2, Egr3, Eif4ebp1, Elapor1, Eml1, Ephx1, Erc2, Erlin1,
Etfrf1, F2rl2, Fads1, Fam117a, Fam131b, Fam163b, Fam184b, Fam43a, Fam78a, Fancb, Fancd2, Fat2, Fblim1, Fbln5, Fbxw7, Fdft1, Ffar3, Fggy, Fibcd1, Flna, Frem3, Fst, Fstl4, Fxyd3, Gabra6,
Gabrd, Gabrp, Galnt18, Gatb, Gbx1, Gcnt2, Gdpd5, Gfm2, Gipc2, Glce, Glp2r, Gmfg, Gnat2, Gnb3, Gng7, Gpat2, Gpcpd1, Gpm6b, Gpr12, Gpr139, Gpr158, Gpr171, Gpr26, Gpr6, Gpr83,
Gpr88, Gprin3, Gpx6, Grap2, Grem1, Gria3, Grik2, Grik5, Grin2a, Grin2b, Grin2c, Grm1, Grm3, Grm4, Grm5, Grp, Gsg1, Gsg1l, Gucy2c, Hbegf, Hebp1, Hint2, Hlf, Homer1, Hpca,
Hpn, Hras, Hrh3, Hrk, Hspb8, Htr1b, Htr2a, Htr4, Hvcn1, Icam5, Id2, Id4, Ido1, Ier5, Ier5l, Igfbp4, Igsf9, Ikzf3, Il10ra, Il17rc, Il1rapl2, Il20ra, Il2rb, Inf2, Inka2,
Inpp5j, Insig1, Insyn1, Iqgap2, Iqub, Isyna1, Itga5, Itga9, Itpka, Itpr1, Ivns1abp, Jph4, Kash5, Kazn, Kcna10, Kcna4, Kcnab1, Kcnd2, Kcnh3, Kcnh4, Kcnip2, Kcnip3, Kcnj1, Kcnj4, Kcnk1,
Kcnk2, Kcnq3, Kcnq5, Kcns2, Kcns3, Kcnv1, Kcnv2, Kctd16, Kctd17, Kdm3a, Kdm4b, Kif27, Klf10, Klf16, Klf17, Klhl2, Klhl40, Kremen1, Krt222, Krt73, Krt9, L3mbtl4, Lamc2, Lars2, Lct,
Ldhd, Ldlrad4, Lin7b, Lingo3, Lmo2, Lpcat4, Lrrc1, Lrrc10b, Lrrc20, Lrrc30, Lrrc61, Lrrc7, Lrrk2, Lrtm2, Lynx1, Lzts3, Mab21l4, Mafa, Mal2, Map6d1, Mapk4, Mas1, Mbtps1, Mc3r, Mcf2l,
Mchr1, Mcts1, Mdga2, Mei1, Mettl17, Mettl24, Mgat4b, Mgat5b, Mgll, Mink1, Mmp17, Moxd1, Mpzl3, Mroh8, Msmo1, Msra, Mttp, Mxd1, Myh7b, Myo1a, Myo1b, Myo3b, Myo5b, Myo5c, Myo7b,
Myrip, Myt1l, N4bp3, Nab2, Naxd, Ndufa13, Ndufb4, Necab1, Necab2, Nedd4l, Nek2, Neto2, Neu2, Ngef, Nin, Nlrp10, Nlrp5, Nlrp6, Nme4, Nos1, Noxred1, Npas2, Nptn, Nptx2, Nr1d1,
Nrep, Nrip1, Nrn1l, Ntf3, Ntrk1, Ntrk3, Nup35, Nxph1, Obscn, Ocm, Odf4, Oprd1, Oprk1, Osbp2, Osbpl8, Otof, Otulinl, Ovgp1, P3h3, Pacsin2, Papln, Pars2, Pcmtd1, Pcp4, Pcsk2,
Pde10a, Pde1b, Pde2a, Pde7b, Pdp1, Pdpk1, Pdzd2, Peli2, Penk, Per1, Pgam2, Pgbd5, Phactr1, Phex, Phyhip, Pik3c2b, Pitpnm2, Pitpnm3, Piwil2, Pkhd1l1, Plag1, Plb1, Plcb1, Plcl2, Plcxd1,
Plekha5, Plekhg4, Plk2, Pmepa1, Pnpla1, Poln, Postn, Ppp1ca, Ppp1r12c, Ppp1r16b, Ppp1r1a, Ppp1r1b, Ppp1r9a, Ppp1r9b, Ppp2r2a, Ppp3ca, Ppp4r4, Prcd, Prdm5, Prdm6, Prima1, Prkcb, Prkch, Prmt8, Prodh2,
Prr7, Prrt4, Prss33, Prss56, Psd, Psrc1, Ptcd1, Ptchd1, Ptgdr, Ptk2b, Ptpn5, Ptpn7, Pwwp2b, Pxdn, Rab15, Rab27b, Rab37, Rab40b, Ramp1, Rap1gap, Rarb, Rasd2, Rasgef1a, Rasgef1b, Rasgef1c,
Rasgrp1, Rasgrp2, Rasl10a, Rasl10b, Rassf7, Rbck1, Rbfox1, Rcn1, Rdh16, Rec8, Rem2, Rfc5, Rgs10, Rgs11, Rgs14, Rgs2, Rgs4, Rgs7bp, Rgs9, Rhbdl3, Rhobtb2, Rhpn1, Rilp, Rin1, Ripk4,
Rnf112, Rnf144a, Rnf166, Rnf183, Robo3, Ror1, Rprml, Rps6ka4, Rragd, Rspo1, Rufy4, Rxrg, Ryr1, S100a3, S100pbp, Samd1, Saxo1, Sbk1, Sbsn, Sbspon, Scarb1, Scn2b, Scn4b, Scrn3, Sec14l1,
Sec14l2, Sec14l3, Sema5b, Septin5, Serpina7, Serpina9, Sez6, Sh2d5, Sh3bgrl2, Sh3pxd2a, Sh3rf2, Shb, Shf, Shisa2, Shisa9, Shkbp1, Sil1, Sipa1l1, Sirt7, Skil, Slc10a4, Slc16a6, Slc17a8, Slc1a2, Slc24a4,
Slc26a5, Slc28a1, Slc39a5, Slc4a11, Slc4a4, Slc5a1, Slc5a10, Slc5a7, Slc8a2, Slc9b2, Slco2a1, Slmap, Smad3, Smpd3, Smurf1, Sntb2, Sntn, Snw1, Snx25, Socs2, Sohlh1, Sorbs2, Sorcs2, Sort1, Sowahb,
Spaca9, Spata16, Spata21, Spint1, Spmap2, Spock3, Sptbn2, Sptssb, Srpx, Ssbp4, Sstr5, St8sia2, St8sia3, Stac3, Star, Stard10, Stc1, Stk26, Stk32a, Stk39, Strn, Sv2c, Sycp2, Syndig1l, Synpo2,
Synpr, Syt10, Syt12, Syt2, Sytl5, Tacc1, Tacr1, Tacr3, Tbc1d4, Tbc1d8, Tcf7, Tdrp, Tef, Tesc, Tfr2, Tgm5, Tiam2, Tlcd3a, Tle2, Tll1, Tlnrd1, Tmem114, Tmem116, Tmem132a, Tmem132b,
Tmem143, Tmem14a, Tmem158, Tmem191, Tmem263, Tmod1, Tmprss2, Tmprss6, Tmprss9, Top1mt, Tpm1, Tpst1, Tpte, Trank1, Trib2, Trpc3, Trpc6, Ttll11, Ttyh1, Txnl4b, Tyro3, Ube2g2, Unc13c, Upb1, Vasn,
Vipr1, Vstm2b, Vti1b, Vwa7, Wdr54, Wfdc3, Wipf3, Wnk4, Wnt7a, Wscd2, Yipf1, Ypel2, Zar1, Zbtb17, Zbtb18, Zbtb8a, Zdhhc12, Zfp957, Zfpm1, Zfyve28, Zmat4, Zp1, Zswim6
